Organism: Homo sapiens
Source: Harmonizome dataset CMAP Signatures of Differentially Expressed Genes for Small Molecules
Set type: small molecule perturbation
Association: gene-small molecule associations by differential expression of gene following small molecule perturbation
Measurement: gene expression by microarray

Increased expression (98):
LSS SLC35E1 UCP1 VCL CCKBR MAL KLHL25 ZNF224 ACOX2 GRIN2A L3MBTL1 TAAR3P PPP2R1B HOXD9 GABBR2 LCMT2 KERA TMOD1 SLC23A2 NR2E3 PRDM1 NECTIN1 NCKIPSD MAST3 VDR
AICDA WSCD1 LPL SPINK5 MXD4 ANKRD7 ETV7 TAOK2 EFEMP2 UBXN1 DOCK9 TREX1 ATP9B AKR1C4 CNPY4 PER1 VEZT SYNE1 NR4A3 ATP8B2 ZBTB43 DCN N4BP2L1 RS1 BAZ1B
N4BP2L2-IT2 BICDL1 PBXIP1 GNAO1 GAB1 CHRNA2 SSX3 NRN1 SOX12 SSPN RERE CLCN6 SUGP1 LDB3 FAM171A1 CYP3A5 RPS4Y1 VHL ACTN2 IL12B GRM7 ADAM20 AIRE HAAO SIRT5
FMO6P CACNB1 FASLG SYNDIG1 MT4 GJA9 ACP3 INHBA CTSF PLCL2 CYP4F2 ATF7IP SLC43A3 ZNF407 CYP4F12 RASAL2 LIMD1 RPL35A SPOCK2 LY6G6C CD200 MTHFR MYO15B

Decreased expression (99):
ABHD17B ADAM15 ADAM9 AIDA ALS2CL APLP1 ARHGDIG ATAD5 BEX4 BRIP1 CBX8 CCDC121 CDC37 CENPO CFAP69 CLCN5 CLN6 CMAS CNR2 COMMD10 CRYBB2P1 CTDP1 CTNNBL1 CYP26A1 DDIT3
DGKE DNAL4 EAF2 EEF2KMT ERCC4 ESRP2 FBXO31 FGF13 FKBP1B FRMD1 FRS2 GPR19 GTF2I H2AC14 H3C6 HDAC11 HSD17B1 IGSF1 IPO13 IRF2BP1 KCTD20 KIAA0232 KIF18A KMT5A LRRC61
MACO1 MATCAP2 MATK MFSD12 MMP15 MRM3 MVD NRSN2 ODC1 ODF2 PARPBP PBX3 PCDHB8 PCSK7 PGPEP1 PLP2 POLL POLR3F PRELID3A PTPN14 R3HCC1L RAB30 RAC3 RFXANK RNF122
ROM1 RPL10L RRAGB SCD5 SETMAR SLC25A40 SLC35H1 SND1-IT1 SPIDR STK16 TAF4B TENT5C THBS3 TICAM1 TLR5 TMEM51 TNS2 TRABD TRAPPC14 TRIM32 USB1 VIM VWA1 ZNF227

Gene set: amiloride-4109
